AZD-2014
Homo sapiens, Enrichr library LINCS L1000 Chem Pert Consensus Sigs

Set type: genes differentially expressed after treatment with a drug or compound
Resource: https://maayanlab.cloud/sigcom-lincs/#/Download

Up-regulated or higher (242):
ARMCX1, MYOF, ATP5MC2, RBKS, JAG1, PLXND1, ZNF83, HMGA1, CUTA, CEACAM5, LBH, IRS2, SH3YL1, DUSP4, RBMX, NAP1L1, DST, SPATA20, SYF2, AREG, ADGRF5, CHI3L1, ITGBL1, EIF3L, THBS3,
SLC25A24, OFD1, NKG7, DKK3, IGBP1, GOLGB1, CCN2, TSC2, VPS13C, MGLL, CAMLG, TSPAN4, SCGB2A1, LCMT1, PLXNB2, VEGFA, GYPC, ARMCX2, VAT1, HIGD2A, EFEMP1, CCNG2, R3HDM2, SYT17, VCAM1,
EIF3E, CALCOCO1, CAMK2N1, SPOCK1, ABCC3, RAB40B, IRS1, TRIOBP, CDIPT, VPS51, SCCPDH, SORBS3, APEX1, AMIGO2, FXR1, TXNIP, SPSB3, GCC2, MTMR11, CDK5RAP3, TRAPPC6A, ALCAM, SRPX, GOLGA8A, HMGA2,
GOLGA8H, LY75, HBP1, ALDH5A1, MAFF, IMPDH2, LETMD1, GMPR2, TM4SF1, GSDMB, MN1, DLC1, ETHE1, TGFB1I1, ACTA2, SMURF2, APOD, EEF2, EFEMP2, CRISP3, SLC25A6, CD200, KCNN4, TRAF5, LXN,
PLCB4, VPS41, CCNG1, AMOTL2, ZNF277, EIF3F, BEX1, POLD4, ADIRF, INHBA, OBSL1, TP53, ANXA1, GALC, SEMA5A, LAMB2, GABRP, ALG13, PHF3, HSPG2, DUSP6, GPX4, SFRP4, AKR7A2, HSD17B11,
DEPTOR, PGLS, CIRBP, ERBB2, PLSCR4, CEACAM6, NPIPB3, MYC, GRN, FBXW4, RSL1D1, F2R, ANXA4, POLR1D, PABPC4, RPL10A, ATP9A, HEPH, GSN, OXA1L, SNCA, GALNT7, RPS6KA2, JMJD1C, DEPP1,
WDR13, NEDD9, NOP53, LTA4H, ITGB5, TPM2, STK39, HAUS4, SORBS2, TGIF1, CST1, TMEM63A, SH3BP4, DPYSL2, EFNA1, TSC22D1, CCN1, ORAI3, WEE1, YPEL5, TOMM20, PBXIP1, NETO2, EIF2D, TOX,
FN1, EIF4A2, MYLK, AKAP9, PROM1, CEP57, SERPINB6, IFITM1, EGR3, NPDC1, LTBP2, SFRP1, RPL14, CCNB1IP1, EFHC1, RGS10, CXCL12, VPS35L, DPH5, PLEKHA5, RPL13A, RPL36, CUL4B, RNF130, NPIPA1,
MPST, PIGP, ADGRG6, MLPH, TGM2, CEP68, EPS8, ZNF638, CHMP4A, CDH13, CDK19, RGL2, ZNF91, NT5E, IGF2R, COG7, WSB1, WDR45, TPP1, CREBL2, RND3, DIAPH2, EIF3H, EPCAM, SOX11,
TST, MET, TCEA2, TARBP1, TIPARP, EIF2S3, PNRC1, COCH, EIF4B, CD55, MXRA7, PCMTD2, TFPI2, MAP2K5, MZT2A, ABCG1, SLC35E2B

Down-regulated or lower (242):
TMEM100 HSPB8 ALOX5 PCOLCE2 MYBL2 PEX3 TDO2 PNP ITGAE TK1 IFI30 RBP1 BCAP29 ABHD3 IL13RA2 DHRS2 CDC42 SPINK5 PIR FADS2 ABHD5 PMAIP1 AMMECR1 TUBG1 ZNF274
BAG2 LCP1 SFPQ PEG10 RDH11 BUD23 TUBA3D TUBB2A CCL20 AQP3 GRWD1 ALDOC SPC25 SDF2L1 TIMM17A MRPL49 BCHE HMGCS1 CDC27 LRIF1 POU2AF1 PSMD11 CEBPG KRT13 ODC1
ATP1B3 CTSZ PI3 POLR2D CASP7 FKBP14 ELOC STK17A CCDC86 FEN1 SLC7A5 DEPDC1 CDC25A TMEM70 PSMD14 LSM1 HIGD1A CEP76 DEF8 TMT1A KRT5 ASNS SORD S100A9 CIAPIN1
GLRX2 LRRC59 TRIAP1 ARG2 SSR1 CCR1 RCHY1 ARPC5L POLE3 SIAH2 SDC2 PBK PGC PITX1 PLK1 CHORDC1 FASN NDC1 OIP5 TIPIN SRM RFC5 DR1 ATAD2 GCLM
MRPL42 EIF4A3 SNRPA1 PGAM1 ACAT2 MCM10 CDC6 EMP3 MAGEA12 NAT1 DBF4 U2AF1 GOLT1B CXCL8 TFRC CSTA PDZK1 TDG ME1 GATM TUBA4A AK4 S100A2 IDI1 ETF1
CCNA2 RIT1 CXCL1 SCD LMO4 NHERF1 PEA15 SLC7A8 UQCRFS1 MLLT11 TIGAR PRDX2 HSPA14 SLC2A6 IDH3A MRPL13 ADI1 MSMO1 JPT1 USP15 SC5D HMOX1 DDIT4 OLFM1 SKP2
PHGDH CCNE1 POP4 RAB5IF PRPF4 FASTKD3 PSMB6 SELENOT CYCS ATP6V0B CLGN CRYAB CALCA CYP51A1 KPNA2 KRT17 POLR3G ASF1B GLTP AKR1B10 EBP MAGEA3 VBP1 SLC3A2 GTF2A2
SST SRPRB CXCL2 SHCBP1 IL1RN SPINK1 SLC7A11 BCAT1 INSIG1 LPL NME1 PSMA4 NAMPT PSPH MRPS7 SNRPG GCH1 TMPO PCDH9 ABCB6 UBE2S RAE1 MYCBP PSAT1 MAGEA6
DDX39A GOT1 DHCR24 NDUFAF1 DHCR7 KRT10 UCHL3 GAL MAGEA1 MICB CDKN3 PARP2 HSPA4L POLE2 SUV39H1 PSMD2 PPIF TPD52 TMEM45A SLC39A8 CXCL6 EED CRISPLD2 DBI PSMD12
SCRG1 PSMC4 IDE NPL DLD ACP5 PLA2G2A CACYBP SNRPF CENPX AURKA FADS1 HOXC10 BIRC5 SQLE AFG2B CCT5
